Organism: Homo sapiens
Source: Enrichr library SysMyo Muscle Gene Sets
Set type: genes differentially expressed in disease samples or models against controls
Resource: http://sys-myo.rhcloud.com/

Down-regulated or lower (17):
CBFA2T3, CHCHD3, DAAM2, F2RL1, FAM149A, GCM2, H2BC5, HS3ST2, IFT27, MBTPS2, MLF1, PPP1R14B, SLC25A12, SLC38A1, SOX17, ZNF117, ZNF675

Gene list: MGS166 Human vastus lateralis old sarcopenia v young PMID 15687482
Study: PMID:15687482
